Genes Down-Regulated In Endothelial Cells Of HD Patients Vs Control PMID32681824
Homo sapiens, Enrichr library HDSigDB Human 2021

Study: PMID:32681824
Set type: gene signatures collected for Huntington's disease research
Resource: https://www.hdinhd.org/

Genes (648):
STK33 GALNT15 HLF KLF2 MAP1LC3A PHKB NDUFS5 EIF5 SKP1 ACSL5 CALM1 SULT1C4 HEG1 ZNF90 PPIA EIF4A2 SLC16A1 HYAL2 RPL13 MPHOSPH10 PSMB1 BBLN DUSP6 PIGC APPL2
NAALADL2 XAF1 SHPRH PRTG COX5A MRPL57 ADK AGO4 LPAR6 TUBB4B RPL6 SUB1 BTG1 UCHL1 COPB2 COMMD2 EIF1AX EID1 BTNL9 SRPRA COX7A2 RPS3 ITIH5 UXS1 TARBP1
PPA1 APOE RPS18 VPS28 NEDD9 SLC25A4 ITFG1 PPP3CC PTPN5 SPOCK2 SPAAR ID1 CRYAB ARPP19 PNN SKIL TRMT112 ABHD17A POLE4 MSRB3 ANO3 RPS9 PRKCB ZNF726 GABARAPL2
MX1 CP PALMD TMA7B MMP28 ADAM15 SAMD9L GADD45B ATP5MC3 OST4 SRSF11 CALY RMND5B CCPG1 DDX18 HLA-DRB5 ME3 NDUFB7 TRMT10C ZNF732 PRMT2 RCN2 PCSK1N SELENOK NENF
ZFAND1 HERPUD1 SLC2A1 FAXDC2 ERH IFIT1B EEF1B2 HSP90B1 ERP29 CD74 TPT1P8 THSD7A RNASE1 HIBADH STAT1 COX4I1 LRP4 RPL3 BST2 YWHAB RRP1B ESR2 RPS15 RPL27A CXCL12
EPC1 DDX24 DDX5 MRPL33 PPIB SLC25A3 ZNF428 RPS7 CLTA RPS25 RPL7L1 USP25 CALR RSRP1 DKK3 CNBP NSF PREX1 ZNF22 HLA-DRB4 CLIC5 ESD GTF2A2 SAT1 ADGRF5
USP46 EMCN SERPINB6 BTG2 ARF5 SPCS1 PTS RNF7 VASH1 PAPSS1 SMIM19 ARL6IP5 LRRC7 NOP10 HGSNAT ZNF716 FAM227B NCBP3 AMMECR1 COMMD6 VKORC1L1 YBX1 RANBP17 SPSB3 WASF2
DDIT4 CYBA BMP6 BAIAP2L1 ATP5F1EP2 GDAP1 ATP6V0E1 RPSA2 GNG5 TAC1 SERPINB1 ATP1B1 MYL12A RYR2 SNRK SOD1 RSAD2 MRFAP1 ZNF595 MTREX PCP4 COPS8 ESF1 IER2 IFI44L
PLK2 YME1L1 SFPQ KLHL28 JCAD APOL1 PPDPF SELENOS BMPR2 WWC2 S100A11 PKN1 SNED1 TMEM59 COX5B EEF1A1 TIMP1 LSM3 RACK1 SNAP25 EPSTI1 RPS13 RPL15 VCP LAMA4
LAPTM4A ARSG APOO PDXK RPL8 UQCRHL TSC22D1 PARK7 MGST3 RPS4X TMCC1 MX2 PLAT IGFBP7 CENPX RPL19 CCDC3 UPF3A PRSS23 ITGA1 SPARCL1 CHCHD2P9 PAPSS2 ATP2B1 SLC46A3
JAG2 RUNDC3B DAD1 ICA1 DENND2C ORMDL1 FRAS1 IFI27L1 SERF2 FAM107A NRG3 CYCS SHROOM4 MYL12B APOL2 RRAS PTPRB TMEM50A GNG5B PER3 BCAP29 APLP2 A2M RPL24 CDC42
RPS2 EIF1 GRIA3 RTRAF CDC37 TMSB10 SPP1 TPT1 PRMT1 ATP5F1E ARPC5L SLC39A10 SCG5 DUSP1 LRPAP1 RPL36A PIBF1 PCBD1 ZNF728 SMAD6 PGP PLPPR4 NOX4 TRIM13 DERA
TLE4 TDRP ATP5MG YWHAZ WDPCP ENY2 RPL7A SELENOW THSD4 REEP5 ISCU ECI2 SPC25 PRMT9 SDF2L1 CAV1 ABCG2 EIF1B COX6C PHPT1 CAMK4 SURF4 CYYR1 SORBS2 CCM2
ZNF117 SLC75A1 EMP1 TBC1D12 LAMTOR4 ATP5MGL UFM1 KRT10 AIF1L HES1 RPS15A MICU3 RPS16 RPL30 COX7A2L LGALS3 COXFA4 FBXL4 SNU13 KCNIP4 SRSF10 RBM20 RPL32 MT-CO1 PFDN5
TXNRD1 PHACTR1 SON CD81 UQCR10 CCSER2 CTSC CD9 ARPP21 RHOBTB1 SEC61B EMC7 GFOD1 ABCB1 MYRIP SLCO1A2 NDUFB2 ITGA6 ISCA1 USP54 RAN PSMA1 RPLP1 NRP2 CD46
CSTB CCDC7 BCL2L14 SYN3 NRGN ARPC5 EEF1A1P5 MAF1 CLTB FNTA NOD1 CD63 ATP5PF CEBPD MAOA VWA1 ATF7IP2 S100A10 HPCA RPS14 XPO5 ILK CPNE5 EIF4H SSR2
GPR85 ATP5IF1 PLSCR1 PSMB9 TMEM168 GSTP1 LAMTOR5 RPS12 SPCS3 TMEM132C COX7C RPS6 SLC12A2 SCG2 ACTB UBB RPSA ITM2A PENK GUK1 NET1 RPL29 DEGS2 BICD1 MAMDC2
THY1 UQCRH CMPK2 RNH1 PDGFB GPX4 GSTK1 IFITM2 MDH1 SULT1C3 MT1X MESD RCSD1 ANKRD29 EBPL IL13RA1 HSPA1A LMO2 FAR1 SELENOM PSMD8 VDAC2 NDFIP1 NBDY RGCC
ATP5MC1 SECISBP2 EGFL7 URI1 ATP5MC2 ARPC3 RPS8 RNF19A RPLP0P6 AMBRA1 PLP1 PPM1G ANKRD37 PTTG1IP NDUFA12 SRP14 SAT2 SPCS2 LMCD1 ALS2 NACA IFI27L2 RPL5 PPWD1 SLC16A14
HOPX RFTN1 OOEP KLHL5 PPP1R10 EIF1AY ZMAT1 HSP90B2P COX7A2P2 GDI2 SH3BGRL3 IFITM3 REX1BD IFI27 ZNF518A MT3 RPS19 EML1 MTERF4 TMA7 CIT SH3BP4 ZNF490 DCLK2 HMGN1
ORAI2 ANKAR RPLP0 MBTPS1 NHLRC3 RPL18 PSMA7 MRFAP1L1 CHCHD10 SLC25A24 MFSD2A CCDC66 RPS3A TMSB4X DYNLT1 PRP4K EIF3D TMBIM6 ADM TUBA1A CHCHD2 COL4A1 RAC1 SMAP1 RPL35A
UBC CSRP2 SLC3A2 GAPDH QTMAN IFIT1 CKB RPL28 PEBP1 SRSF5 TRAK2 EGR1 TSPAN7 DYNLL1 SRI APOL4 RPL27 CD320 GCC2 TAF7 PRELID1 ID3 FTL NDUFA8 ANAPC11
VIM WSB1 RPS5 STX12 SLC35F3 TMEM204 MYL6 S100A6 RPS26P11 HLA-DRB1 HECTD1 RPS26 PRDX1 FGF14 APOL3 VEZT SLC5A4 PARP14 TAF1D DDOST IFIT3 SAP18 BRK1 ATP5MJ JUN
ISG15 PARD3B RPS27A VPS29 NRXN3 ACTG1 SMARCA5 RPS24 LMBRD1 RPL10A PON2 ZNF718 VWA8 GOPC HINT1 TMEM179B NDUFA1 ZNF708 DYNLRB1 DGKI RPL23A FAU POLR2L CA2 POMP
SSB RPS23 HLA-DRA PDCD6IP CLEC14A SF1 SRSF7 ZFYVE27 NDUFB10 TFRC RPL36AL PROM1 SNRPD3 CKMT2 BRI3 THUMPD2 B2M RPL7 COBLL1 MT2A NDUFB3 RPL11 MRPL51 PDE3B HLA-DRB3
CMTM8 NDUFAF8 ATP6V1F PLXNA2 SLC6A6 HMGN2 LAMTOR1 ITM2B CCDC107 BTF3 FILIP1L RPL14 GPCPD1 SSR3 PJA2 ARMC9 CGGBP1 GALNT17 KIAA0825 MCC ENG FTH1 CST3
